ID1
Homo sapiens, CM4AI KOLF21J CRISPRi Gene Perturbation Atlas, Harmonizome

Up-regulated genes (230):
ABHD2 ACBD4 ACKR2 ACOT12 ADAM8 ADAMTSL2 ADGB ADPRH AJM1 ALX4 ANKRD34A AQP8 ASB10 BDKRB1 BIRC7 BTC C13orf46 C17orf113 C1QL4 C6orf118 CACNG2 CALHM1 CASP4 CCDC83 CCNI2
CCR6 CD22 CDCP2 CDKN1A CDKN2A CEL CELA2B CFAP126 CFAP141 CHCT1 CHRNA10 CHRNB3 CLEC4C CMPK2 COG7 COLEC11 COX5B CPNE5 CPSF4L CRIP1 CRYGB CSMD3 DBNDD1 DPF1 DQX1
DRD3 DSTN DUSP9 DYNLRB2 EFHB ELAVL4 ELOVL3 EPHA10 ETV2 EXOC1L EXOC3L1 FAIM2 FAM161B FAM221B FAM9C FGF4 FGR FIMP1 FOXR1 FRK FZD1 GABRR3 GADL1 GFY GH2
GHR GJD3 GNGT2 GOLGA6B GRIK4 GRIN2C GRM2 GRM6 GSTA1 GTF2A1L HAMP HDIP1 HK3 HSD11B1 ICAM4 IL16 ING3 ISM2 ITGA11 ITGAD ITLN2 ITSN2 IZUMO3 KCNK9 KCTD3
KCTD4 KIF4B KIFBP KLRF1 LBP LCT LEFTY1 LGALS4 LGALS7B LHFPL4 LHX1 LHX5 LRRC43 LSM11 MAB21L2 MAP1LC3C MBD6 MEIS1 METTL6 MILR1 MITD1 MIX23 MMP13 MRPS6 MS4A13
MYH7B NAA15 NEUROD2 NFYB NGB NHLH1 NIM1K NPIPA9 NRSN1 NUDT18 OAZ3 OR14A16 OR51M1 OSR2 P2RY13 PBOV1 PCP4L1 PDCD11 PDE11A PELP1 PFKFB1 PIH1D2 PNMA8C POGLUT3 PPA2
PPP1R3A PRPF6 PRRG3 PRSS33 PRSS55 RAB31 RAB36 RAMP3 RAP1GAP RAPSN RASA4 RBP3 REDIC1 RGS11 RHCG RHOF RNF17 ROPN1L RRH RSPH4A RSPH9 S100Z SCG2 SCN2B SCYL2
SEC14L4 SELE SERINC4 SFN SHISA8 SIAH3 SLC11A1 SLC37A4 SMIM17 SNCB SPACDR SPAG8 SPATA22 SPATA32 SPX SSTR1 ST6GALNAC2 STK31 SULT2B1 SULT6B1 SYT17 TAF7L TAS2R46 TCEAL1 TESMIN
TFEC TFPI2 TKTL1 TMEM132D TMEM151A TMEM171 TMEM217 TMEM86B TMIE TMIGD2 TMIGD3 TMPRSS13 TNFSF10 TPMT TRPC5OS TRPC7 TTC29 TTLL10 TYR UBAP1L UGT1A8 UQCC2 USP54 VWA7 WNT7A
ZC3H11D ZDHHC11 ZKSCAN1 ZNF256 ZNF843
